Organism: Homo sapiens
Source: Harmonizome dataset LINCS L1000 CMAP CRISPR Knockout Consensus Signatures
Set type: gene perturbation
Association: gene-gene associations by differential expression of gene A following perturbation of gene B
Measurement: gene expression by L1000 assay

Increased expression (249):
MAP7, GNAS, S100P, MS4A1, TGFBI, TNFAIP3, CEACAM6, TGM2, LIMCH1, SPRED2, SLC39A8, LITAF, PAX5, KYNU, TFF1, ZYX, AUTS2, ATP5F1E, CEACAM5, NEBL, RBM34, GPNMB, SCGB1A1, PTK2, PLSCR3,
CEMIP, SLC38A1, SEPTIN9, IL1B, BTG1, HERPUD1, PRAME, SNX7, KRT7, QPCT, TMEM243, SEMA5A, DDX3Y, ZNF91, RPS4Y1, AGR2, SCD, KRT81, SGK1, MET, P2RX5, PRKD3, CDH13, SOWAHC, RGS13,
IL6, RNF167, LRP5, NDRG1, ACTC1, SRC, GPM6A, RBPJ, LGALS1, NME4, GPRC5A, ADO, CUX1, PODXL, TFPI2, EMX2, TRIB3, GSTT1, TRAF4, PTHLH, HIP1, PERP, RABEP2, DUSP4, GRINA,
SPINK2, BPIFA1, CCNB1IP1, TIMP1, PSCA, L1CAM, HYOU1, TNIP1, CES1, GSTP1, TSPO, COG7, BCAS4, GALNT3, G6PD, SH3BGRL, SLC75A1, SPRY2, PABPC3, TPM4, EIF1AY, FABP7, TMCC1, MGLL, ADAP1,
GPR18, CCR7, AKR1C2, CLTC, TBL1X, RPS25, SLCO3A1, FEZ1, CCL21, IL1A, BASP1, TSPAN4, BCL6, ZKSCAN1, HPCAL1, MB, PFDN4, AKAP8, INSM1, TRAF5, EPS8, PLCB4, ATP6V1D, ARPC2, SLC6A14,
DMBT1, COL9A2, KMO, IER5, CD79A, XYLT1, ARF3, LBH, PALLD, NDNF, CDIPT, MYO1E, RFTN1, SMARCD2, ZNF219, RETREG1, ST3GAL5, IRX5, VOPP1, ARL6IP5, COPA, SLC17A3, TENT5A, BMP7, JAK1,
PEA15, CALD1, LINC00623, STX7, SORL1, GGA2, CORO1B, LPP, COXFA4, ZDHHC11, ATOX1, PTGES, ANXA6, NKX2-2, MZT2A, GDI1, SRD5A1, FKBP10, CYP2J2, EPAS1, GPR87, SLC2A10, CHGB, SERPINE2, EPRS1,
CD22, COL4A6, MAGEA3, OSMR, IGFBP4, GALNT7, EPHB2, HACD1, TCN1, NPIPB3, CLASRP, FGF13, MYH11, ATP5MG, HTRA1, ECM1, ALCAM, CHAC1, NUAK1, ORAI3, LASP1, PCSK1, IGSF3, LZTS3, STK38L,
KIF3B, ZNF12, SPOCK2, FOXA1, TRMT2B, KDM5D, CXCR5, PGCKA1, SLC10A3, PAN2, TRAPPC3, SLPI, RUNX3, ASAP2, ATP6AP1, TRIM44, EDN3, MKNK2, ZBTB38, PAWR, TUBA4A, KLRB1, SH3YL1, SLC24A3, TRIM29,
RBMS1, QPRT, SALL1, FCN3, KARS1, TADA3, FABP6, KRT13, PFDN5, ADCY1, RNF4, GAREM1, SSH3, CDH2, HLA-A, RNF7, EEIG1, ARPC3, DLST, HOXC10, PLK1, UGT2B28, MXRA7, TBC1D1

Decreased expression (250):
XPO7, WDR7, BMP4, SIRT3, GJA1, CDC20, JCHAIN, DAPK1, PDGFRL, SERPINB9, MDK, CD93, F2RL1, PRKAR2B, COLEC12, CDCA4, TUBB2A, CNN3, CCN2, RSAD2, SERPINA1, NID2, EGR3, ANPEP, MPP1,
DNAJA3, LRRC17, SCN3A, DCN, FCGBP, CDKN2C, PLXNC1, TYMS, IFI27, SEH1L, RCAN1, BST2, MTUS1, IQGAP2, EIF5A, GAS1, ABHD3, ICAM2, TFPI, MMP1, CFI, ARID4A, TSPAN7, GIMAP4, GULP1,
KRAS, GIMAP6, MFHAS1, FCGR2A, ABCA8, CX3CR1, CCL8, STXBP2, SRGN, STEAP1, FECH, ENPP4, OAT, PRKDC, DPYD, F13A1, FABP5, TXLNA, FGL2, CD14, OGT, THBS1, IFI6, MMD, CXCL14,
H2AC6, ZNF423, STOM, SMCO4, TADA2A, DCK, ANP32E, RGS4, FCER1G, MYBPC1, CFB, DLK1, GPM6B, HOXB2, PITX3, CXCL10, SAMSN1, PLBD1, XK, LYZ, CDO1, TNFSF4, GRP, SCO2, RTN1,
MX1, ERAP1, SORBS1, CLEC2B, FCGR3B, EPCAM, PALMD, GBP1, DPP4, CLEC7A, STAB1, SLC16A1, CD36, SELENOW, CGRRF1, CXCL11, ITGAM, POLE2, HBD, PNMA2, RBBP4, TYROBP, TWIST1, CEBPD, RRS1,
SACS, DCXR, FZD6, SGCE, PRDX2, PEG3, FBLN1, BTK, SPON1, SYNE3, ZEB1, PLP1, RNF38, TYMP, AP1S2, PAK1IP1, CILP, IMPA2, MZB1, SRPX, MYH10, ALDH2, SPP1, NCAM1, DCTN3,
ATP6V1B2, LAMA4, BICC1, CLGN, ACADM, GCH1, PTPRN2, ZFPM2, CD320, MARCHF2, CNOT7, MATN2, PEG10, LRRC8B, TAL1, AKAP12, SNRNP40, STOML2, CHST15, NUDT3, AFF1, OMD, SERPINF1, HSPA13, NID1,
LST1, COL5A1, ATP2B4, LGALS13, DEPP1, EVI2A, MCTP1, SERPINH1, CELF2, ALOX5, MNDA, ARHGAP29, PCTP, SLC4A4, NCOA2, SLC30A1, CEP170, CA2, PLSCR4, ADH1B, RFK, WARS1, GLOD4, SGCB, IL1R1,
LCP2, FOCAD, NUDT6, LAMP5, NAV3, TMEM164, FCGR2B, CCN3, EFEMP1, TMSB15A, AGTR1, BAMBI, CMAHP, MEN1, CRABP2, ISG15, KRT1, GCA, BTG2, H2BC12, ECI2, MELK, MT1X, ECM2, TPM2,
C5AR1, RNASE1, ELOVL5, MS4A4A, ZWINT, CA3, RAPSN, IFI44L, CLU, P4HTM, SRPK1, MYOF, GLRX5, STK3, NIPSNAP2, HELLS, CPQ, NREP, BMI1, PMP22, EPHX2, SLC7A7, SLC39A14, STRN3, ZSCAN18

Gene list: HTRA2
HtrA serine peptidase 2. This gene encodes a serine protease. The protein has been localized in the endoplasmic reticulum and interacts with an alternatively spliced form of mitogen-activated protein kinase 14. The protein has also been localized to the mitochondria with release to the cytosol following apoptotic stimulus. The protein is thought to induce apoptosis by binding the apoptosis inhibitory protein baculoviral IAP repeat-containing 4. Nuclear localization of this protein has also been observed. Alternate splicing of this gene results in two transcript variants encoding different isoforms. Additional transcript variants have been described, but their full-length sequences have not been determined. [provided by RefSeq, Jul 2008] (NCBI Entrez Gene Database, 27429)
Link: https://ncbi.nlm.nih.gov/gene/27429
